Organism: Homo sapiens
Source: ChEA3 benchmark signatures
Content: genes that go down after a single transcription factor is knocked out, knocked down or overexpressed (GEO study)

Genes (223):
SHOC2, MRFAP1, TP53INP1, LINC00926, EAF2, H2BC12, TRIB1, LY75, UBE2G1, ATF4, RPS20, PDIA4, ARF4, ZFAND6, TPT1, SERP1, RAP1B, SLC35B3, RPS25, LTB, GLCCI1, TSPAN13, TMEM59, LMO2, PSMC2,
RABAC1, TXNDC5, HERPUD1, SEC24A, RAP1A, SEL1L3, DUSP22, RPL36, RPL4, RPL21, LSM1, UBE2J1, RRAS2, CFL1, METTL23, IGHG2, HNRNPA1P10, TPST2, OSBPL9, ELL2, DMXL1, LEMD3, MARCKSL1, PTGES3, UBR7,
MLIP, POU2AF1, ERP29, SUB1, RPS23, RPL9, RPL32, HUWE1, RUBCNL, SPCS1, MIR1244-3, DNAJB9, ATOSA, BLNK, RNASE6, EEF1A1P9, EEF1A1, RPL12, ITM2B, SEC11C, PRKACB, RAB6A, TENT5C, PDCD10, FAM30A,
LINC00158, ST6GAL1, RPS7, XPOT, SELL, TXNDC11, TIFA, PAK1IP1, SPCS2P4, TXLNGY, TMSB4X, EVI2B, MT-CO2, NACA, EIF2AK3, SELENOK, ATP2B1, RPLP0, IGLV2-11, TRAM1, TMT1A, RPS3A, PRDX4, IGKC, SSR4,
PNPLA8, IGLV1-36, FTH1P5, IGKV1OR2-108, CD24, GABARAPL2, SDCBP, JTB, MYL12A, MSN, MCUB, MORF4L2, RPS4Y1, MICU2, PTMA, RPS17, GLDC, CRELD2, IGK, RPS6, LPIN1, IGHG3, RPS2, RPS18, HLA-DRB1,
MAN1A1, EDEM1, RPL37, IGLV1-40, GEN1, BNIP3, HLA-C, AP3S1, RPS4X, SSR2, IGLL3P, H3P6, ATP5MG, RASSF6, TNFRSF17, DDX46, CHST2, NPTN, ZNG1A, IGKV3D-15, RPL23A, PABPC1, MTDH, CD81, HIF1A,
CD27, CYTIP, RPL7A, EIF1AY, LDHA, SLC44A1, RPL30, IGL, SGK1, ANKRD36BP2, RPL37A, RPS24, IRAG2, ABHD3, MYL6, BTN3A2, HSPA13, MANF, SELENOS, LAPTM4A, MZB1, HSPA5, HLA-DRB5, IGKV4-1, FKBP11,
GPR18, BMI1, MMADHC, RPL13A, KLF10, SPCS3, TMED9, MT-CO1, SELENOF, PPP1CC, PPIB, MIR155HG, FTH1, PDK1, IGHV3-48, XBP1, ZNG1F, CETN3, MEF2C, RPL34, MAN2A1, COPS5, HERC2P9, RNF149, RPN2,
DNAJB11, ACTG1, RPS15, HLA-A, PAN3, AICDA, MITD1, IGLV2-23, TPD52, RPS11, TMEM263, PDIA6, IGKV1-5, RPL41, PABPC3, GPR183, JCHAIN, STAP1, RPS5, ITGAE, ARFGAP3, RPL26, ISG20

Experiment: FOXP1 OE HUMAN GSE51382 CREEDSID GENE 1471 DOWN
